CRCGN013_HEPG2_24H:B21
Homo sapiens, Harmonizome dataset Carcinogenome Chemical Perturbation Carcinogenicity Signatures

caffeine 10.1 um perturbation at 24 h in HEPG2 (Carcinogenome)

Set type: small molecule perturbation
Association: gene-small molecule perturbation associations by differential expression of gene following small molecule perturbation
Measurement: gene expression by L1000 assay

Increased expression (24):
- NOTCH1 (notch receptor 1)
- STK10 (serine/threonine kinase 10)
- GNAI1 (G protein subunit alpha i1)
- ABCC5 (ATP binding cassette subfamily C member 5)
- PPARG (peroxisome proliferator activated receptor gamma)
- GNAI2 (G protein subunit alpha i2)
- VAV3 (vav guanine nucleotide exchange factor 3)
- CHN1 (chimerin 1)
- PEX11A (peroxisomal biogenesis factor 11 alpha)
- CXCR4 (C-X-C motif chemokine receptor 4)
- RAB11FIP1 (RAB11 family interacting protein 1)
- CCNF (cyclin F)
- GPER1 (G protein-coupled estrogen receptor 1)
- TXNL4B (thioredoxin like 4B)
- SSBP2 (single stranded DNA binding protein 2)
- EPHA3 (EPH receptor A3)
- IKBKE (inhibitor of nuclear factor kappa B kinase subunit epsilon)
- JADE2 (jade family PHD finger 2)
- EGF (epidermal growth factor)
- VPS28 (VPS28 subunit of ESCRT-I)
- DDX42 (DEAD-box helicase 42)
- FBN1 (fibrillin 1)
- FGR (FGR proto-oncogene, Src family tyrosine kinase)
- SERPINE1 (serpin family E member 1)

Decreased expression (33):
GNAS, ZMIZ1, LDHD, CNDP2, CCNB2, DHRS7, YME1L1, CCDC86, TRAP1, MAP4K4, TCFL5, FGFR4, EIF5, TXNDC9, MAPK13, RPS5, DCK, TM9SF3, UPF2, RGS2, AKIRIN1, AKAP8, CAB39, BLCAP, HBZ,
TSEN2, TMOD1, OXA1L, HMG20B, MALT1, EEF1E1, RPS11, SSR4
